Gene set: CPC006 DV90 6H-ro 28-1675 ?-160.0
Species: Homo sapiens
Database: Enrichr library LINCS L1000 Chem Pert
Set type: genes differentially expressed after treatment with a drug or compound
Resource: https://clue.io/

Up-regulated or higher (56):
UTP14A CNPPD1 CCL25 ADH5 XPNPEP1 IGF2R AKIRIN2-AS1 ZNF821 ADD3 CCND1 TAX1BP1 NOX4 COL4A3 CALU ARID3B KIRREL1 ABR CETN1 AKR1A1 AMDHD2 DDX3X ADRB3 CCL18 ELL2 MPP3
BTBD2 EID1 IGFALS BAX ATN1 TRIM13 RFC2 FBXL12 CBLL1 NOP14-AS1 VWA7 KNG1 HSD17B11 AQP1 CCDC144A EIF1AX ATP2A3 LAP3 GUF1 DLEC1 MFNG ATP6V0E1 HTR5A SLC19A4P MVB12B
TCERG1 NPM1 MAMLD1 CYLD CYP2C9 JPT2

Down-regulated or lower (33):
EED, HRH1, SGF29, S100A4, PRY, LDAH, CDK10, KAT7, MACF1, CMA1, COPB2, KHDRBS3, MLEC, AHNAK, CCND3, CTNNA1, XPO7, CASP7, EEF1G, ECEL1, CEP135, CRYZ, ANO2, ATP2B2, DAXX,
DOC2B, LHFPL6, DDR1, NCK2, CPNE3, CD320, PRR16, CLCNKB
